Set: Doxapram-2 mg/kg in Saline-Rat-Liver-1d
Species: Rattus norvegicus
Database: Enrichr library DrugMatrix
Set type: genes differentially expressed in rat or human cells and tissues after a compound
Resource: https://ntp.niehs.nih.gov/drugmatrix/

Up-regulated or higher (320):
Gars1, Tagln2, Acads, Mrpl30, Eif3g, Mif, Rps3a, Shmt2, Txndc15, Ftcd, Stard10, C13h1orf115, Yars1, Gcgr, Sars1, Hrg, Sgta, Naxd, Etfb, Csad, Gpat4, Lman1, Urah, Nr1i2, Sult1a1,
Vtn, Cope, Dusp11, Rps15, Glod5, Ncoa1, Trappc1, Gmppa, Cdip1, Rtcb, Echdc2, Dgat2, Cops6, Sdc2, Ubl3, Wdr12, Rnase4, Selenow, Haao, Dcxr, Cops4, Irak1, Slc22a7, As3mt, Akr7a3,
Rack1, Atp1b1, Memo1, Tmem97, Glul, Exosc5, Cd74, Popdc2, Dyrk2, Khk, Sdhb, Rpl39, Rbp1, Yipf1, Asb8, Apoa5, Cuta, Tubb4b, Nme2, Amfr, Akr1a1, Cox7b, Cops2, Ncln, Prodh2,
Flna, Eef2, Fabp1, Cisd3, Osgin1, Use1, Upb1, Stx5, Adsl, Psmb7, Stmn1, Rpl32, Med1, Rfc1, Gck, Ppcs, Timm13, Rbis, Ppp2cb, Mbl1, Fads2, Hp, Tcp1, Uqcc2, Ndufb10,
Clk4, Cavin3, Abcb11, Selenoi, Sdf4, Bnip3l, Nomo1, Akt1, Rpl29, Agt, Cbs, Cyp2c6, Psmc4, Masp2, Psme4, Cyp4f6, Arpin, Acadvl, Tst, Ndufa5, Ntmt1, Gnmt, Ndufa3, Dynll2, Gabarap,
Plpp3, Mrpl28, Aspg, Acp2, Mrps33, Mgat4b, Jtb, Kars1, Uqcrh, Grhpr, Psmd4, Pemt, Macrod1, Acadl, Pxmp2, Trak1, Mpst, Tmem214, Pigr, Gbe1, Nr1h3, Psme1, Ndufb7, Ccl6, Spp2,
Stat3, Cox19, Pgls, Tmem150a, Tmem256, Dnajc15, Slc39a4, Scarb1, Xylb, Klf9, Slc22a1, Itih3, Pgcka1, Thap3, Vim, Alad, Diaph1, Laptm4b, Psmb4, Mvk, Rnaset2, Vdac3, Chchd3, C1qb, Prelid1,
Copz1, Asgr1, Plpp2, C1qc, Apoa2, Mtdh, Plbd2, C2, Ctsf, Mpp1, Tgoln2, Fbxw5, Pop5, Irf7, Apoe, Lipc, Ldhal1, Nupr1, Glrx3, Pgp, Serpina10, Msrb1, Akap17a, Itpa, Mvd,
Galnt2, Ndufb8, Usp18, RGD1563521, Cyp7a1, Park7, Exosc4, Slc22a18, Tyrobp, Rpl6, Dus1l, Proc, Adora3, Babam2, Psmb10, Mtarc2, Mrps35, Zdhhc16, Tsku, Psmc2, Mpnd, Psmd2, Gstt1, Churc1, Pxmp4,
Zfand6, Ddx24, Gstt3, Man2c1, Trappc5, Gchfr, Nlgn2, Acss2, Fahd2a, Gda, Nfib, Rpl10a, Sparc, Immt, Fcgrt, Pacc1, Ndufs7, Hsd17b2, Mrpl16, Urod, Tacr1, Fetub, Comtd1, Emc10, Plcg1,
Sult2a1, Pc, Acy1, Pecr, Dnpep, F10, Rps19, Fcna, Os9, Mgmt, Serpina11, Lamp1, Atp13a1, Rps8, Rpsa, HSD3B, Rpl12, Pkp2, Timm10, Atp5f1a, Tgm2, Ninj1, Hspa5, Plin3, Hmgn1,
Abcb6, Pmpca, Wbp1l, Gmfg, Bola1, Atp5mf, Ahcy, Atp2b1, Rps6, Aif1, Pgap2, Abhd2, Dync1li2, Ip6k1, Esd, Psma4, Oas1k, Itih4, Dpp4, Rbbp7, Adipor2, Serpina3c, Asic3, Alkbh3, Mxd4,
Pitpnb, RGD1564906, Apoa1, Serping1, Cops9, RGD1561181, Alcam, Son, Hspa8, Rps17, Dnajc3, Abat, Rps11, Cfap20, Pccb, Lhpp, Reep6, C1qa, Ap2m1, RGD1309362

Down-regulated or lower (280):
Hacl1, Cp, Hnrnpk, Cyp1a2, Icam1, LOC685548, Copa, Slc27a2, Serpina3n, Pklr, Slc10a1, Ciao2a, Unc5a, Akr1c14, Mat1a, Psma1, Phb2, Cisd1, Insig2, Ces1c, Gk, Ppp2r1b, Pdia3, Pole4, Cyp3a23-3a1,
Hacd2, Tat, G0s2, Gc, P4hb, Rab38, Timm23, Bet1, Isca2, Prkd3, Pkd2, Bsg, Psmg1, Uox, Cmbl, Cdh1, Kansl2, Gnpnat1, Atp5mc2, Acsl1, Tmem126a, Ctsc, Rida, Pcyt1a, Cstb,
Ldha, Rpl18, Ang, Cd1d1, Cfi, Rnls, Cyb5a, Msmo1, Pgrmc1, Gnb1, Nfe2l2, Serp1, Calm2, Aldh6a1, Srsf11, Otc, Adhfe1, Clpx, Pabir1, Cmpk1, Bzw1, Tmed7, Gsta2, Fbp1, Clcn1,
Sdhd, Cd302, Kdelr2, Tm4sf4, Slc2a2, Smad5, Slc35b4, Slc37a4, Hrk, Rarres2, Rps20, Ppa1, Cxcl12, Pttg1ip, Ibsp, Lrp1, Rpl23, Nedd4, Retsat, Pck1, Slc6a18, Slc16a1, Acaa1b, Tram1, Cept1,
Mcee, Pnp, Cycs, Uso1, Fgb, Ndufb11, Rrp7a, Acaa2, Rmnd5a, Stmp1, Usp5, Apcs, Cyp3a18, Avpr1a, Kcna2, Pth2r, Acox2, Abhd14b, Comt, Mrfap1, Cpeb4, Pcbp1, Hadhb, Tmt1a, Eci3,
Selenop, Rcl1, Ccl22, Dapk1, Mag, Cenpi, Azgp1, Adtrp, Fabp7, Swi5, Srsf5, Slc19a2, C4bpa, Dpyd, Arg1, Txnip, Dpys, Amacr, Adra2b, Tln2, Lcat, Baat, Rraga, Aldh3a2, Selenof,
Nrep, Ebp, Tm9sf2, Echs1, Atp5pb, Npm1, Mgat3, Sdf2l1, Ehhadh, Mpc1, Pon1, Ca3, Adi1, Scp2, RGD1565889, Pah, Prdx1, Mtch2, Alb, Ppp1r3c, Auh, Nit2, Hadh, Perp, Prps1,
G6pc1, Cyp2a2, Marveld1, Cpb2, Sigmar1, Vps29, Nipsnap1, Rnf5, Akr1d1, Rheb, Sccpdh, Cyp2c11, Gdf15, Pianp, Lamtor1, Acadm, Chpt1, Tpsb2, Sert1, Suclg1, Zfp36l1, Slco1a1, Dstn, Aadat, Acox1,
SULT1C1, Nnt, Hspe1, Arf4, Manf, Lamp2, Sec22b, Gstm1, Gsta3, Txn1, C9, Nsdhl, Tmed2, Marchf6, Crot, Peli1, Sec11a, Psmb2, Sub1, Ccdc47, RGD1565157, Dusp2, Hsbp1, Fh, Gldc, Tspan12,
Mrpl17, Srd5a2, C4bpb, Adora1, Acp3, Tpt1, Serpind1, Cox5a, Kat2b, Kynu, Cyp51, Hal, Dio1, Hsd17b6, Bcap31, Nme1, Banf1, Cyp2e1, Atp5mc3, Hao2, Bkgd, Mrpl53, Thada, Hibadh, Ythdf3,
Orm1, Cdo1, LOC120101643, Pnrc2, Arf5, Tmem176a, Plg, Cth, Capn6, Sult1e1, Hprt1, Acsl4, Id3, Ndfip1, Smim14, Apoc1, Tsc22d1, Cyp2c22, Mal2, Fth1, Dhtkd1, Spcs3, Maob, Gdi2, Sc5d,
Pnrc1, Iah1, Serpina3m, Ugt2b15
